# ADRB2 knockdown 96h A375

Organism: Homo sapiens
Source: Enrichr library L1000 Kinase and GPCR Perturbations
Set type: genes differentially expressed after knockdown, knockout, mutation or overexpression of the named gene
Resource: https://clue.io/

Up-regulated or higher (300):
AAK1, ABCA11P, ADAM22, ADAM29, ADAM30, ADAM7, ADRA1A, ADRB3, ALPK1, AMH, ANP32CP, ARHGAP1, ARHGEF15, ARL4C, ARL4D, ASAP1-IT1, ASIC4, ATF7, ATRN, ATXN3L, ATXN7L1, AVPR1A, BMP15, BMP8B, BPY2,
BTN2A1, BTN2A3P, BTNL2, CACNA1G, CACNG2, CALCR, CARD14, CASS4, CCDC177, CCDC30, CCDC82, CDC14A, CDH8, CDK5R1, CDKN2A-AS1, CFAP70, CHD2, CHRM2, CHST5, CMKLR1, CMKLR2, CNNM1, CNR2, COLEC10, CRHR2,
CRISP1, CRTC1, CSHL1, CXCL2, CYP2U1, CYRIB, DBT, DCAF4, DCHS2, DDR1-DT, DDX52, DEDD, DELEC1, DENND6B, DHX34, DIAPH2-AS1, DLG2, DLGAP2, DLX4, DLX6, DNASE2, DOCK5, DYM, DYRK1B, EDDM3A,
EDN2, EIF4EBP2, ENGASE, EPHB1, EPM2A, EPS15L1, ERC2-IT1, ETV1, EXTL1, F2RL2, F2RL3, FAM106A, FAT1, FBXW10B, FCAR, FETUB, FKRP, FLJ11292, FLJ42627, FLRT1, FOXO4, FTSJ3, FZD8, FZD9, GAD2,
GBF1, GFM1, GH2, GJB4, GNAO1, GNAT2, GOLGA8G, GP5, GPATCH4, GPLD1, GPR75, GPX5, GRIK3, GRIN2A, GRM5, GTF3C5, GTPBP1, GUCY2F, H3C12, HCFC1, HERC4, HLA-DOA, HLA-DRB6, HOXA6, HRH2,
HTT, IFNA2, IFNA21, IFT122, IGSF9B, IL11, IL19, IL22, IL25, INE1, INKA2, IQSEC2, ITGB3, JMJD6, KCNC1, KCNJ14, KCNJ9, KCTD17, KDM4A, KEAP1, KIAA0509, KIAA1549L, KIR2DL1, KIR2DS2, KIR3DS1,
KLRD1, KPNA6, KRT36, LARGE1, LENEP, LHX3, LINC00652, LINC01558, LINC01565, LINC01711, LOC100131532, LOC100294145, LOC100507164, LOC51145, MAPRE2, MAS1, MAU2, MBD1, MC1R, MCOLN1, MEF2D, MGC2889, MIER2, MLN, MOCS3,
MPIG6B, MRTFA, MS4A5, MSI1, MTMR8, MTNR1A, MTOR, MYO7B, N4BP2L2-IT2, NADSYN1, NCLN, NF2, NFYC, NOS1, NPFF, NUDT7, OGFOD1, OR1D2, OR2H1, OR3A3, OR52A1, PAX8, PCDH11Y, PCDHA6, PCDHGC3,
PCNX2, PDE10A, PDE1B, PDE7B, PDZD7, PHF8, PIK3C3, PIK3R4, PLA2G2F, PLOD3, PPIAL4A, PRCC, PRKCQ, PROP1, PRRC2B, PRY, PSG11, PTPN1, PTPN22, R3HCC1L, RAI1, RAP1GAP, RARB, RGS6, RNF40,
RORB, RPL13A, RPS24, RPS2P45, RPS4X, RPS6, RRN3P1, S100A6, SBNO2, SCAND2P, SCN10A, SCN2B, SCUBE3, SEMA7A, SERPINB8, SHC3, SIGLEC8, SIGLEC9, SIRPB1, SIRT4, SLC19A4P, SLC25A4, SLC38A7, SLC4A10, SLC6A16,
SLC9A1, SNTB2, SP3P, SP4, SPAM1, SPATA6L, SSBP2, SSTR3, SSTR4, ST3GAL2, ST8SIA5, SUGP1, SUPT6H, SUV39H1, TAOK2, TAPBP, TBC1D22B, TCL6, TEX13B, TMPRSS15, TNP2, TNR, TSC2, TSHB, TSPY1,
TUB, UNC5C, UPK2, USB1, USP22, USP34, VPS53, WFDC8, WIPF2, WRNIP1, WSCD2, YIPF3, ZKSCAN8, ZNF205-AS1, ZNF224, ZNF335, ZNF440, ZNF460, ZNF550, ZNF667, ZNF778, ZNF79, ZNF816, ZSWIM8, ZZEF1

Down-regulated or lower (300):
A4GALT, AARS1, ABO, ACSM1, ACTR6, ADAM18, ADAMTS8, ADCY10, AIRE, ALOX12B, ANAPC1, ANGPT4, ANGPTL7, ANKS1B, AP5S1, ARHGAP10, ARHGEF16, ARL1, ASMTL-AS1, ATXN3, AURKA, AZGP1P1, BIRC5, BLMH, BLVRA,
BMP3, BMP8A, BNIP1, BPNT1, BRIX1, BTBD7, C1orf174, CACNA1S, CAPN11, CARD10, CCNA2, CCNB1, CCNB2, CCNH, CDC16, CDC20, CDC23, CDC25B, CDC25C, CEMP1, CENPS, CEP97, CHAF1B, CINP, CNGB3,
COG4, CPLX2, CPNE3, CRACDL, CRBN, CROCCP3, CRTAP, CRYBB2, CT62, DGKE, DGKQ, DIO3, DLGAP5, DMC1, DNPEP, DOT1L, DPF3, DPY19L1P1, DRD4, DSPP, DUS2, DUS4L, DZIP3, ECH1, EIF2B1,
ELOVL6, EPO, ERCC6L, ESS2, EXOSC1, FAAP100, FBXO24, FBXO4, FGF22, FGF8, FIS1, FKBP3, FLT3LG, FOXD2, FOXE3, FZD7, GABRG3, GADD45GIP1, GALE, GAPDH, GATA2, GEMIN2, GET1, GJA9, GNL3LP1,
GNPDA1, GNRH1, GOLGA2P5, GPR25, GPR4, GPS1, GRK1, GSTM1, GSTM2, GSTT2, GTF2A2, GYPE, HDAC2, HDAC6, HEXA-AS1, HNF1A, HOXD12, HS3ST3B1, HTR5A, IBTK, ICE2, ID2B, IFT38, IGHG1, IKZF4,
IQCB1, ITGAE, JADE2, KATNA1, KCNK13, KIF24, KIF2C, KIF5C, KRT19P2, KRT37, KXD1, LBX1, LFNG, LHX5, LOC400084, LOC80054, LOC81691, LRIT1, LRRC1, MAG, MAPKAPK5-AS1, MASP1, MAST2, MBL1P, MCHR1,
MGAT5, MID2, MMP26, MOS, MRPL20, MRPL46, MRPS14, MTERF3, MVK, NCAPH, NECTIN1, NEK1, NENF, NEU3, NIN, NKX2-8, NKX6-1, NPAS1, NRG2, NRIP2, NSD1, NUBP2, NUDT18, NUP37, NUP43,
NUP54, NUP88, NUP93, OPN1SW, OPRL1, OPRM1, OR3A1, OTUD7B, PAK6, PAPOLB, PARP1, PARP2, PBOV1, PCDHA5, PCMT1, PCNA, PDX1, PEX14, PEX3, PHTF2, PITX3, PIWIL1, PLA2G5, PLEKHH3, PLK4,
PLSCR3, PMCHL1, POLR3C, POU3F4, POU4F3, PPARA, PPP1R2C, PRICKLE3, PRKAG2, PRX, PSME1, PSORS1C1, PSRC1, PUF60, RAB30, RAD51, RAE1, RASL12, RBMXL2, RFC2, RFNG, RGR, RHEB, RLIG1, RPA1,
RPAP3, RPL10, RPL23AP53, RPL27, RPL30, RPL32, RPL37, RPL39, RPLP0, RPLP1, RPS12, RPS15, RPS15A, RPS27, RPS27A, RPS29, RPS3A, RPSA, RTEL1, RUFY3, S100A5, SARDH, SBSPON, SCN11A, SCN7A,
SEMA3D, SENP5, SFRP5, SGF29, SIVA1, SLC24A1, SLC25A30, SMAD6, SMARCA5, SNRPA1, SNX6, SOCS1, SOX14, SPAG7, SPR, SSTR1, STAMBP, STUB1, TAFAZZIN, TARBP2, TBR1, TBX4, TEF, TFDP3, THAP3,
THOC5, TIMELESS, TLL1, TOMM70, TONSL, TRAIP, TRAK2, TSPAN6, TTC39A, TTK, UBC, UBE3A, UCP3, VENTX, VSX1, WDR62, WNT2B, XCR1, XYLB, ZFPL1, ZIC4, ZNF16, ZNF197, ZNF442, ZNF484
